Organism: Homo sapiens
Source: Harmonizome dataset CMAP Signatures of Differentially Expressed Genes for Small Molecules
Set type: small molecule perturbation
Association: gene-small molecule associations by differential expression of gene following small molecule perturbation
Measurement: gene expression by microarray

Increased expression (98):
ADAM22 ADORA3 AK2 ALDH1A3 ALDH3B1 ALS2CL AP1S1 AP2B1 ARTN ATAT1 ATF6B ATP2B4 BMP6 BTD CABYR CACNA2D2 CBL CD82 CDKN2D CFAP45 CLEC11A CLMN CRHR2 CRIP1 CRMP1
CYP1A1 CYP1B1 DCAKD DDIT3 DOCK6 DTX2P1-UPK3BP1-PMS2P11 ENTPD4 ETNK2 ETV6 FBXW10B FOXI1 GABRR2 GLYR1 GOSR1 GSPT1 H4C3 IFT140 IGLJ3 IL5RA ITPR1 KATNB1 KCTD17 KMT2A LAMB3 LIMCH1
MALT1 MARS1 MDM2 MTMR3 MUC1 MYL4 MYO1C NF2 NFATC1 NOX5 OAS3 ODAD2 OR12D2 ORAI2 PIP5K1A PLCB1 PLEKHA2 PLEKHF1 PLSCR3 POU2F3 PPP3R1 PXN RAD50 RARG REL
RELB RHOT2 RPH3AL SDC3 SELL SETD1A SLC35D1 SOX4 SPDEF SPRY4 SVIL TAF6L TLK1 TMC6 TNFRSF4 TONSL TREX1 TSC2 TUT4 UTRN ZC3H13 ZNF609 ZNF816

Decreased expression (98):
- CINP (cyclin dependent kinase 2 interacting protein)
- IRF2BP1 (interferon regulatory factor 2 binding protein 1)
- GNAT2 (G protein subunit alpha transducin 2)
- FANCE (FA complementation group E)
- TMLHE (trimethyllysine hydroxylase, epsilon)
- GABRB2 (gamma-aminobutyric acid type A receptor subunit beta2)
- UBQLN4 (ubiquilin 4)
- FABP6 (fatty acid binding protein 6)
- WLS (Wnt ligand secretion mediator)
- MMP2 (matrix metallopeptidase 2)
- ZNF652 (zinc finger protein 652)
- ADGRE5 (adhesion G protein-coupled receptor E5)
- ZNF750 (zinc finger protein 750)
- CAPN5 (calpain 5)
- RASL11B (RAS like family 11 member B)
- DDX54 (DEAD-box helicase 54)
- LIG4 (DNA ligase 4)
- H2BC17 (H2B clustered histone 17)
- NPTX1 (neuronal pentraxin 1)
- OVGP1 (oviductal glycoprotein 1)
- NUDT18 (nudix hydrolase 18)
- VEGFC (vascular endothelial growth factor C)
- OTUB2 (OTU deubiquitinase, ubiquitin aldehyde binding 2)
- FLT4 (fms related receptor tyrosine kinase 4)
- CLEC16A (C-type lectin domain containing 16A)
- RNF126P1 (ring finger protein 126 pseudogene 1)
- TSC22D4 (TSC22 domain family member 4)
- C10orf95 (chromosome 10 open reading frame 95)
- ASPN (asporin)
- DAGLA (diacylglycerol lipase alpha)
- ACSL4 (acyl-CoA synthetase long chain family member 4)
- ZNF324 (zinc finger protein 324)
- EMID1 (EMI domain containing 1)
- LHX1 (LIM homeobox 1)
- SEMA6D (semaphorin 6D)
- CCDC25 (coiled-coil domain containing 25)
- BEGAIN (brain enriched guanylate kinase associated)
- CASZ1 (castor zinc finger 1)
- HNRNPA3P1 (heterogeneous nuclear ribonucleoprotein A3 pseudogene 1)
- COX6A2 (cytochrome c oxidase subunit 6A2)
- PDE8B (phosphodiesterase 8B)
- ACSBG2 (acyl-CoA synthetase bubblegum family member 2)
- LIN7A (lin-7 cell polarity scaffold A)
- LOC202181
- PRR14L (proline rich 14 like)
- FRS2 (fibroblast growth factor receptor substrate 2)
- APOBEC2 (apolipoprotein B mRNA editing enzyme catalytic subunit 2)
- ADGRG2 (adhesion G protein-coupled receptor G2)
- NPFFR1 (neuropeptide FF receptor 1)
- ULBP2 (UL16 binding protein 2)
- GTPBP2 (GTP binding protein 2)
- ANKRD2 (ankyrin repeat domain 2)
- ZNF37BP (zinc finger protein 37B, pseudogene)
- NACA2 (nascent polypeptide associated complex subunit alpha 2)
- C22orf46P (chromosome 22 open reading frame 46, pseudogene)
- ZNF205 (zinc finger protein 205)
- CCDC121 (coiled-coil domain containing 121)
- ONECUT2 (one cut homeobox 2)
- SP1 (Sp1 transcription factor)
- H2AC18 (H2A clustered histone 18)
- FSTL3 (follistatin like 3)
- MMP15 (matrix metallopeptidase 15)
- H2AC14 (H2A clustered histone 14)
- ABI3BP (ABI family member 3 binding protein)
- BANK1 (B cell scaffold protein with ankyrin repeats 1)
- ZCWPW1 (zinc finger CW-type and PWWP domain containing 1)
- MGC12488
- POLR1B (RNA polymerase I subunit B)
- TCP10L3 (t-complex 10 like 3 (pseudogene))
- CENPO (centromere protein O)
- ZNF586 (zinc finger protein 586)
- ABCC4 (ATP binding cassette subfamily C member 4 (PEL blood group))
- GSTCD (glutathione S-transferase C-terminal domain containing)
- PRELID3A (PRELI domain containing 3A)
- LHX6 (LIM homeobox 6)
- SPACA9 (sperm acrosome associated 9)
- MT1H (metallothionein 1H)
- ZNF250 (zinc finger protein 250)
- INO80D (INO80 complex subunit D)
- RPAP1 (RNA polymerase II associated protein 1)
- TCTN2 (tectonic family member 2)
- LOC730101 (uncharacterized LOC730101)
- DOC2A (double C2 domain alpha)
- RNF19A (ring finger protein 19A, RBR E3 ubiquitin protein ligase)
- ZNF639 (zinc finger protein 639)
- LAX1 (lymphocyte transmembrane adaptor 1)
- CUZD1 (CUB and zona pellucida like domains 1)
- FHIP2B (FHF complex subunit HOOK interacting protein 2B)
- KLF3 (KLF transcription factor 3)
- NT5DC3 (5'-nucleotidase domain containing 3)
- CIDEB (cell death inducing DFFA like effector b)
- NKX3-2 (NK3 homeobox 2)
- ZBTB39 (zinc finger and BTB domain containing 39)
- TUBA3D (tubulin alpha 3d)
- ZNF701 (zinc finger protein 701)
- MAGEA6 (MAGE family member A6)
- GLS2 (glutaminase 2)
- OR7E156P (olfactory receptor family 7 subfamily E member 156 pseudogene)

Gene list: risperidone-3508
